# BRD-A43087975_5540735_ASC_24.0_h_10.0_um

Organism: Homo sapiens
Source: Harmonizome dataset LINCS L1000 CMAP Signatures of Differentially Expressed Genes for Small Molecules
Set type: small molecule perturbation
Association: gene-small molecule associations by differential expression of gene following small molecule perturbation
Measurement: gene expression by L1000 assay

Increased expression (37):
IGL, ABCB1, RNF128, MMP9, PLEKHM1, C3, SHB, SNX7, NPRL2, GUCY1A1, TPSB2, SULF1, CPE, TCEA2, KIZ, VCAN, SDC1, KRT19, COL11A1, EFEMP1, ID1, FXYD6, GRB7, MAN1A1, CD8A,
IGKC, GUSBP11, ZNF395, CHI3L1, RFNG, ZFP36L2, 1060P11.3, CHN1, KRT23, ADD3, TPSAB1, AURKB

Decreased expression (19):
- ALDH1A2 (aldehyde dehydrogenase 1 family member A2)
- BASP1 (brain abundant membrane attached signal protein 1)
- CDK19 (cyclin dependent kinase 19)
- CHL1 (cell adhesion molecule L1 like)
- CPS1 (carbamoyl-phosphate synthase 1)
- GAS1 (growth arrest specific 1)
- HOXA10 (homeobox A10)
- MAPK6 (mitogen-activated protein kinase 6)
- MFF (mitochondrial fission factor)
- PHLDA2 (pleckstrin homology like domain family A member 2)
- PRKAR2B (protein kinase cAMP-dependent type II regulatory subunit beta)
- PTGES (prostaglandin E synthase)
- SERPINB9 (serpin family B member 9)
- SERPINE2 (serpin family E member 2)
- SET (SET nuclear proto-oncogene)
- SH3BP4 (SH3 domain binding protein 4)
- SLCO1B3 (solute carrier organic anion transporter family member 1B3)
- TRIB2 (tribbles pseudokinase 2)
- TSPAN8 (tetraspanin 8)
